CRCGN017_MCF10A.TP53.M_24H:E03
Homo sapiens, Harmonizome dataset Carcinogenome Chemical Perturbation Carcinogenicity Signatures

tetrakis(hydroxymethyl)phosphonium sulfate 11.33 um perturbation at 24 h in MCF10A.TP53.M (Carcinogenome)

Set type: small molecule perturbation
Association: gene-small molecule perturbation associations by differential expression of gene following small molecule perturbation
Measurement: gene expression by L1000 assay

Increased expression (132):
- NUCB2 (nucleobindin 2)
- E2F2 (E2F transcription factor 2)
- ST3GAL5 (ST3 beta-galactoside alpha-2,3-sialyltransferase 5)
- MCOLN1 (mucolipin TRP cation channel 1)
- GATA2 (GATA binding protein 2)
- MAMLD1 (mastermind like domain containing 1)
- RAB11FIP2 (RAB11 family interacting protein 2)
- AMDHD2 (amidohydrolase domain containing 2)
- COMP (cartilage oligomeric matrix protein)
- RALA (RAS like proto-oncogene A)
- LILRB5 (leukocyte immunoglobulin like receptor B5)
- NR0B1 (nuclear receptor subfamily 0 group B member 1)
- SIGLEC1 (sialic acid binding Ig like lectin 1)
- REG3A (regenerating family member 3 alpha)
- AGR2 (anterior gradient 2, protein disulphide isomerase family member)
- AKR1C3 (aldo-keto reductase family 1 member C3)
- GBA1 (glucosylceramidase beta 1)
- TENT5C (terminal nucleotidyltransferase 5C)
- CD8A (CD8 subunit alpha)
- STEEP1 (STING1 ER exit protein 1)
- CHRDL1 (chordin like 1)
- NOL3 (nucleolar protein 3)
- KLRC3 (killer cell lectin like receptor C3)
- DNM2 (dynamin 2)
- ACP5 (acid phosphatase 5, tartrate resistant)
- PRSS58 (serine protease 58)
- MBNL3 (muscleblind like splicing regulator 3)
- LOC124907090 (ankyrin repeat domain-containing protein SOWAHC-like)
- KLRC4 (killer cell lectin like receptor C4)
- INS (insulin)
- LPCAT1 (lysophosphatidylcholine acyltransferase 1)
- CD244 (CD244 molecule)
- CTSW (cathepsin W)
- PTPRJ (protein tyrosine phosphatase receptor type J)
- ADRB2 (adrenoceptor beta 2)
- KLRC1 (killer cell lectin like receptor C1)
- REG1B (regenerating family member 1 beta)
- TPSAB1 (tryptase alpha/beta 1)
- SH3GLB2 (SH3 domain containing GRB2 like, endophilin B2)
- CPA1 (carboxypeptidase A1)
- PALMD (palmdelphin)
- LGMN (legumain)
- CRYBA2 (crystallin beta A2)
- PNLIP (pancreatic lipase)
- PLA2G1B (phospholipase A2 group IB)
- TBPL1 (TATA-box binding protein like 1)
- ARAF (A-Raf proto-oncogene, serine/threonine kinase)
- MRC1 (mannose receptor C-type 1)
- PTCD1 (pentatricopeptide repeat domain 1)
- PPP2R2D (protein phosphatase 2 regulatory subunit Bdelta)
- NOC4L (nucleolar complex associated 4 homolog)
- CPA4 (carboxypeptidase A4)
- CD8B (CD8 subunit beta)
- CELA3B (chymotrypsin like elastase 3B)
- ERV3-1-ZNF117 (ERV3-1-ZNF117 readthrough)
- H2AC7 (H2A clustered histone 7)
- MAGEC2 (MAGE family member C2)
- VCPIP1 (valosin containing protein interacting protein 1)
- ARSA (arylsulfatase A)
- CELA2A (chymotrypsin like elastase 2A)
- PIP5K1B (phosphatidylinositol-4-phosphate 5-kinase type 1 beta)
- MARCHF1 (membrane associated ring-CH-type finger 1)
- EPHB6 (EPH receptor B6)
- COQ4 (coenzyme Q4)
- SLCO5A1 (solute carrier organic anion transporter family member 5A1)
- VPS37B (VPS37B subunit of ESCRT-I)
- STK10 (serine/threonine kinase 10)
- COA3 (cytochrome c oxidase assembly factor 3)
- H2AC19 (H2A clustered histone 19)
- CD7 (CD7 molecule)
- STAT4 (signal transducer and activator of transcription 4)
- SDC3 (syndecan 3)
- PARP11 (poly(ADP-ribose) polymerase family member 11)
- SUCO (SUN domain containing ossification factor)
- MS4A4A (membrane spanning 4-domains A4A)
- DPM3 (dolichyl-phosphate mannosyltransferase subunit 3, regulatory)
- CASP10 (caspase 10)
- ARL4A (ARF like GTPase 4A)
- CYP11B1 (cytochrome P450 family 11 subfamily B member 1)
- MSTN (myostatin)
- LAMA5 (laminin subunit alpha 5)
- ANKRD36C (ankyrin repeat domain 36C)
- LGSN (lengsin, lens protein with glutamine synthetase domain)
- TARP (TCR gamma alternate reading frame protein)
- RAPGEF1 (Rap guanine nucleotide exchange factor 1)
- ARHGEF18 (Rho/Rac guanine nucleotide exchange factor 18)
- RAMP1 (receptor activity modifying protein 1)
- ZNF75D (zinc finger protein 75D)
- VAX2 (ventral anterior homeobox 2)
- ITPR2 (inositol 1,4,5-trisphosphate receptor type 2)
- HIP1R (huntingtin interacting protein 1 related)
- CCR6 (C-C motif chemokine receptor 6)
- CRTAM (cytotoxic and regulatory T cell molecule)
- GMPR (guanosine monophosphate reductase)
- PAX9 (paired box 9)
- LAMC3 (laminin subunit gamma 3)
- ADA2 (adenosine deaminase 2)
- CD160 (CD160 molecule)
- ARMCX6 (armadillo repeat containing X-linked 6)
- TSPAN13 (tetraspanin 13)
- FGF12 (fibroblast growth factor 12)
- CELA2B (chymotrypsin like elastase 2B)
- VGLL3 (vestigial like family member 3)
- MAP3K14 (mitogen-activated protein kinase kinase kinase 14)
- ZNF559-ZNF177 (ZNF559-ZNF177 readthrough)
- OSTM1 (osteoclastogenesis associated transmembrane protein 1)
- ABI3BP (ABI family member 3 binding protein)
- ZNF711 (ZFX family zinc finger ZNF711)
- DLL3 (delta like canonical Notch ligand 3)
- CTRB1 (chymotrypsinogen B1)
- EIF2B1 (eukaryotic translation initiation factor 2B subunit alpha)
- HPSE (heparanase)
- KAT6B (lysine acetyltransferase 6B)
- OTOR (otoraplin)
- SGCG (sarcoglycan gamma)
- FAM110B (family with sequence similarity 110 member B)
- IL5 (interleukin 5)
- PPCDC (phosphopantothenoylcysteine decarboxylase)
- AOC3 (amine oxidase copper containing 3)
- ABHD11 (abhydrolase domain containing 11)
- FBXL8 (F-box and leucine rich repeat protein 8)
- ALG12 (ALG12 alpha-1,6-mannosyltransferase)
- PNPLA6 (patatin like domain 6, lysophospholipase)
- PDCD6 (programmed cell death 6)
- SAR1A (secretion associated Ras related GTPase 1A)
- SERPINI2 (serpin family I member 2)
- SULT2A1 (sulfotransferase family 2A member 1)
- GUK1 (guanylate kinase 1)
- ZFYVE26 (zinc finger FYVE-type containing 26)
- ZNF254 (zinc finger protein 254)
- HAUS3 (HAUS augmin like complex subunit 3)
- CYB5R3 (cytochrome b5 reductase 3)

Decreased expression (47):
OXA1L, KRT14, SLC35F2, CAB39, GTPBP8, TXNDC9, G3BP1, CD58, PIH1D1, IGFBP7, GMPR2, MSN, COTL1, PSMG1, S100A2, SERPINH1, MAP2K1, GOLPH3L, QARS1, CIAPIN1, TLK2, TNFAIP3, CLNS1A, TRIM22, LMO2,
TFEB, VOPP1, PADI2, LPGAT1, SUMF2, PTPN9, DNAJC5, CMPK1, HAUS4, MYL6B, DDB2, LMAN2L, DUSP14, COL4A1, AGPS, PDHB, XKR8, PARP2, DEK, F3, B4GALT4, SFXN1
